Gene set: PSB-06126
Species: Homo sapiens
Database: Enrichr library LINCS L1000 Chem Pert Consensus Sigs
Set type: genes differentially expressed after treatment with a drug or compound
Resource: https://maayanlab.cloud/sigcom-lincs/#/Download

Up-regulated or higher (249):
SPRY2 HOXB2 TYMS CEP70 BCAM AKR1C3 CLEC2B STIP1 KLK8 MRTFB AZU1 MT1E RCHY1 HS2ST1 APOA1 TNS3 MMP9 ADM DEFA4 CENPE SCGB2A1 NUP50 JCHAIN ADAMDEC1 MECOM
IARS2 GJA1 FGFR3 NRGN KRT6A PKM SPRR1A AKR1B10 IRF7 MGAM CALM3 CRYAB CXCL14 KRT13 RIPK4 LAMP3 DSC3 KLHL21 ID1 SST PDZK1 SPARCL1 LIMA1 S100A8 DSG3
AHCYL1 PRTN3 HOXC10 ABCC1 KCTD12 SI FASTKD1 AUTS2 TPM4 ATF3 NTRK2 KRT1 CHEK1 JAG1 BMP2 DNAJA1 GPX3 GSTA1 ANPEP XCL1 PLK2 KRT16 MT1M CHN1 SAP30
IFI44L CTSG KRT6B BPI RBBP8 VAMP3 PFN2 HSDL2 SPRR1B AKR1C1 ZNF395 S100A9 TMED5 CHI3L1 ACADM CXCL13 IGFBP2 ACVR1B MMP2 TNFRSF25 ELANE S100A2 FBXO46 PPL VPS72
CHMP4A KLK7 SERPINB2 COL1A2 HDC KAZN FCGRT CDK11A KRT17 CALML3 PDGFC FABP5 EPHX1 TSPAN12 BTG3 KTN1 CA2 TPSAB1 APOBEC3A COBLL1 PELI1 PMM2 COPS7A P3H2 TLE1
KLK5 IGFBP4 EMX2 CLC PLAGL2 SERPINA1 GBP1 ZNF91 LAPTM4B MN1 CHORDC1 AIM2 RHOB MS4A3 SLC2A5 AQP1 GSTM3 B4GALT5 LAP3 HMGN3 GBP2 PRPSAP2 LPAR6 DCK FAM107A
KRT15 SELENOP ALDH3A2 PLBD1 KRT5 PLS3 GIPC2 TYMP ENC1 RACGAP1 THBD PPT1 SPRR2B IFI44 APOB RNASE1 IMPA2 KANK1 CNOT3 CD74 CST3 TP63 IL32 LYPD3 TM4SF1
GNB1 LMO4 MAGEA3 CDC20 AKR1C2 ZNF415 CLCA4 APOBEC3G SLBP CA12 OLFML2A COQ9 ESM1 SEC14L1 TGFB1 DMXL2 LGALS3 NIP7 HSPB8 CEACAM8 CCL4 CCDC86 RBP1 HLF DNTTIP2
KRT23 LY6D MAPK6 ANGPT1 MET MX1 TACSTD2 ISG15 S100A12 CNN3 ZNF586 HSPA4L DNAJA3 FAH PKP1 JUP NAV2 EED TPSB2 CBX1 DUSP2 RGL1 ARHGEF12 PLPBP KCNJ2
SPRY1 PRPF4 CXCL10 CXCL9 ORM1 NDFIP1 DNAJB1 ACTN4 HLA-C STC2 SDC4 CX3CL1 CPE KRT14 TNFSF10 CPA3 HLA-DQB1 IDO1 HIC2 ADIRF DUSP11 KLK10 RTP4 IGSF3

Down-regulated or lower (242):
RTN1, PLN, IKBKE, VIM, SELPLG, APOD, TRIM8, ADAM12, TRMT2B, KCNN2, TBCD, PDLIM3, MFAP5, LYPLA1, CEBPZ, SERPINF1, L1TD1, CCN2, SLC6A15, IMPDH2, ENPP1, EIF5A, EGR2, CD1B, HSPA13,
STEAP1, ENDOG, TFF3, GPATCH8, DPYSL3, PRKCA, RAB3B, ADH1B, LAT2, THBS1, SLC12A2, EPCAM, DDIT4, CDKN2A, ARL6IP5, FSTL1, BHLHE41, ITGA4, LACTB2, COQ8A, MUC13, GGCT, PLCB4, FBP1, HSD11B1,
KLF6, KRT7, SLC1A4, SLC44A4, XPO7, GMDS, MSMB, CNN1, GREB1, PLCL2, BIRC2, MAGT1, CXCL5, SYT1, HLA-DQA1, SPOCK1, ARHGEF40, FAIM2, PDZRN3, RBBP5, DPYSL2, LMCD1, FYB1, USP9Y, TSPAN15,
SRGN, STAR, UBL5, FAP, CASP2, TXNIP, RGS10, CTSL, EDEM1, CAST, ARHGEF10, OPN3, TMEM255A, L1CAM, P4HA1, TM4SF4, DES, FBN1, ECM2, TSPAN8, ZCCHC24, GFPT2, AQP3, SORBS1, MMP11,
CPS1, CYP51A1, PBX3, TSC22D3, TNFAIP8, TFF1, RAMP1, NCAM1, F5, PALLD, AKR7A3, ASPN, SLC6A14, SPARC, AKT3, NPY1R, CD55, SARAF, CRISPLD2, DEGS1, MXRA8, AGTR1, C1R, GPR137B, GREM1,
SLC12A1, SYNGR3, PITPNC1, CXCL12, ANKRD11, SCD, BCAS1, FBLN5, PDGFRL, TRPM4, BMPR1A, DDX3Y, COL11A1, NID2, PLAU, CDH1, C1QTNF3, NEFH, C1S, BPHL, TWF2, CYP1B1, SERPINB6, IKZF1, TUBA1A,
TSPAN1, NPDC1, SERPINA3, COMP, COL10A1, TGM2, PLAT, EIF1AY, VCAN, EIF4B, RNASE6, DACT1, INHBA, LTBP4, CNIH1, FIS1, GLB1, SERPINA5, MMP7, FADS1, SERINC5, ALDH1A2, TM9SF3, PIN1, LYN,
CCDC91, CHCHD7, DNPH1, MCOLN1, COL14A1, PSAP, NT5E, PPP3CA, CSGALNACT1, OLR1, ELF3, MUC5B, DNAJC12, NVL, TPM2, COL15A1, RRS1, TKT, DCN, AEBP1, MOXD1, NOL4, SCD5, KDM5D, GATA6,
GPRC5A, HNRNPL, THBS2, ACOX2, TMEM176B, RPS4Y1, MISP, GADD45B, SSR3, SFRP4, CD1E, SSPN, MAMLD1, TCIM, PHLDA2, E2F2, GAS1, NR1D2, KCNN4, AXL, EIF3A, ADO, EIF3E, HOMER2, CHGB,
SLC1A1, PMEPA1, AKR7A2, PLXNC1, SCUBE2, FILIP1L, DSP, RARRES1, TGFBI, PTGIS, SRPX, CEMIP, ALDH1A3, NUCB2, GALNT2, TESC, PDCD4
